# Effect Fgf13 Depletion H460 GSE102185 1

Organism: Homo sapiens
Source: Enrichr library RNAseq Automatic GEO Signatures Human
Set type: genes differentially expressed between conditions of a GEO RNA-seq study

Up-regulated or higher (250):
LAT2, MTRNR2L4, ARRDC3, RAPGEF3, PPL, GDF15, CARMIL3, OSBPL7, ALS2CL, CARS1, PRICKLE1, RP11-206L10.2, KLF7, MICAL1, GLI1, ANO6, C5AR1, CLIC4, ADAM17, BGN, NIBAN1, PIP5KL1, SLC43A1, ADCY6, ERRFI1,
TMEM144, CEBPG, ATG16L2, CTH, SNHG32, GFPT1, HDAC6, SLC6A9, BEST1, SLC25A36, RP4-756H11.5, CLDN7, AKNA, LOC102724560, BMP6, SCAND2P, MAP3K12, RGMB, LIF, PTPRH, PAX6, ATP8B2, ARRDC4, ZDBF2, CCNB1IP1,
VEGFA, TRIB3, VEGFC, RHBDF1, IL6, GBP1, TBC1D19, FBXL13, EPHA2, ACVR1, APLN, ARRDC2, UNC5B, PIGV, MTRNR2L11, R3HDM2, MTRNR2L8, PIGBOS1, CHST15, PACC1, SERPINE1, HTRA1, PHYKPL, CADM2, GPT2,
PLEKHG2, TRAK2, N4BP2L2, ZNF585B, ENG, CNPPD1, ADM2, HLA-E, BLTP3A, SUCNR1, GPR108, CHST11, ALDH1L2, XBP1, NCOA7, ZNF217, SESN2, B4GALT3, LURAP1L, SLC7A1, SLC6A6, OSM, TMEM129, PPP1R15A, SV2A,
SYT1, GOLGB1, KCNE4, STC2, GABBR1, CD9, SERPINB11, DDIT3, SEPSECS, MSH5, TMEM42, ATP2B4, ASNS, ITGA5, DNASE2, WSB1, TSC22D3, GADD45A, RAB39B, GARS1, SORT1, PMAIP1, HLA-C, RP11-603B24.1, FMNL1,
TGIF1, ANKRD36C, APBB3, PDE3A, ANKRD36, METTL22, SLC16A5, RGL2, UACA, DUSP1, APOL6, SLC2A3, NPIPA1, PLAU, MFSD6, SARS1, DENND3, SPX, HSPA13, CBS, UPP1, AARS1, TMEM205, FCHSD1, H1-0,
RP11-903H12.5, CIRBP, FREM2, GTF2IP20, DGKA, TRPM4, ANKZF1, PLOD1, STING1, CDH13, EDA2R, TGFB2, PCK2, MARS1, HLA-B, KDM4A, TFPI, DGKD, RGL3, SGSH, SOX6, FLNB, ACP6, GRHL3, NRCAM,
CXCL8, F11R, FRY, AREG, VLDLR, LAMB2, MTRNR2L10, VSIR, PNPLA8, AGTPBP1, PABPC1L, MAN2C1, DNAAF9, CLDN1, ARHGEF2, ANO1, CABP4, SLC38A2, L1CAM, LTBP3, WARS1, HERPUD1, KLF4, ITGB4, ZNF449,
FGF13, CTBS, TUBE1, GTPBP2, SLC44A2, GRPEL2, SLC12A4, ECE1, MYADM, EGF, PPP1R3C, H6PD, SLC1A4, SLC25A35, PAG1, RHBDD1, SEMA3B, BNIP2, RGPD6, EML2, DUSP6, TTC39B, B4GALT1, NFATC4, ERN1,
ULBP1, JDP2, CCN2, CHAC1, ITGA1, MYEF2, COL3A1, RTN1, SLC35D1, IL1A, ATP2A3, LMBR1L, SPTLC2, TXNIP, OGT, NRBP2, KCNT2, DLG2, BCAM, TMEM268, SLC25A27, PTGS2, ATF3, PKD1P6, GTF2IP1

Down-regulated or lower (250):
ABCE1 ABT1 AC004057.1 AC112229.1 ACTR3B AKT1S1 ALAS1 AMD1 AMER1 AMMECR1 ANLN AOX1 AP1M2 ARL2BP ATF5 ATP5MC1 ATP5MF ATP6V1C1 BAG3 BRCC3 BRPF3 BTBD7 C6orf62 CARNMT1 CBX2
CBX5 CCDC137 CCND1 CCNE1 CCNE2 CDC20 CDC25A CDC6 CERK CHORDC1 CLOCK COA7 COPRS CRLF2 CTC-479C5.12 CYB5D1 DDI2 DDX23 DIO2 DIP2B DIXDC1 DNAJA1 DNAJB1 DNAJB4 DOK3
DPH2 DYNLL1 DYNLL2 EI24 EIF1AD EIF4E2 ELOA ELOF1 ERCC6L ESPNL FAM111B FAM217B FARSA FASTKD5 FEN1 FKBP4 FOXA1 FTSJ3 GEMIN5 GEMIN6 GINS2 GINS3 GLYR1 GMNN GRWD1
GTF2H5 GTF3C4 H2BC12 H2BC12L HCFC1 HEATR3 HEXIM1 HGH1 HPS6 HSPA12B HSPA14 HSPA1A HSPA1B HSPA2 HSPA8 HSPE1 HSPH1 HYAL3 ID2 IMP3 IMP4 INTS5 JMJD6 JPT2 KBTBD6
KIF3B KLHL18 KLHL21 KPNA2 KRABD3 LCMT2 LSM3 MAGEA1 MANEAL MAP1A MAPKAP1 MARS2 MCM4 MEMO1 MEPCE MOCS2 MPHOSPH10 MRM3 MROH6 MRPL19 MRPL20 MRPL27 MRPL36 MRPL51 MRPS6
MRTO4 NAA15 NACC2 NALF2 NCDN NCOA5 NOL10 NOL6 NOLC1 NOP16 NSDHL NSF NT5DC2 NXT2 ODC1 ORC1 PCNA PDE12 PDSS1 PGAM5 PHF23 PIM2 PITHD1 PNP POLE3
POLR1G POLR2A POLR3G POLR3H POLR3K PPARGC1B PPIF PPP1R10 PPP2R1B PRKAR1B PRPF4 PSMB2 PSMB5 PSMD12 PSMD5 PUS7 RAB4A RARS1 RCC1 REXO4 RIMBP3B RIOX1 RP11-597D13.7 RPP25 RPS26
RRP1B RRP36 RRS1 SACK1D SACS SAFB SAFB2 SAP18 SCML2 SCO2 SEC23IP SEC24A SERBP1 SETD1A SETD7 SF3B4 SGO2 SHC3 SKA3 SMG8 SNAPC4 SNRNP25 SNU13 SNX12 SRRT
SRSF8 STARD7 STK17A SUMO3 SUPT4H1 SURF2 SURF6 TATDN2 TBC1D13 TCP1 TDG TFDP1 THAP11 TIMCC TIMM17A TIMM21 TIMM22 TJP2 TMEM64 TOMM40 TP53RK TRIAP1 TRMT10C TRUB2 TSFM
TSLIG3A TUBA1C TUBA4A TUBB2A TUBB4B TWNK TXNL1 UBAP2 UBAP2L UBTF UHRF1 UMPS UQCR10 UTP14A UTP3 VPS33A WDCP WDR77 WDR81 ZC3H18 ZC3HAV1 ZCCHC17 ZNF469 ZNF629 ZSCAN31

Study: GSE102185
